Organism: Mus musculus
Source: Enrichr library Drug Perturbations from GEO
Set type: genes differentially expressed after treatment with a drug or compound
Resource: http://www.ncbi.nlm.nih.gov/geo/

Up-regulated or higher (257):
1200015M12Rik, 3930401B19Rik, Abhd17a, Acaa2, Acadm, Acadvl, Actn4, Actr10, Adam9, Aimp1, Akap12, Akr1b1, Akr1b8, Akr1c12, Aldoa, Aldoc, Ankrd13a, Anxa2, Anxa5, Ap2s1, Ap3s1, Aplp2, Por, Arl3, Arpc3,
Atox1, Atp5f1c, Atp5pd, Atp5pf, Atp6v0d1, Atp6v1a, Atp6v1d, Atraid, B2m, BC031181, Bcap31, Bex3, Blvrb, Bsg, Bud31, Cadm4, Calm1, Calu, Ccn1, Ccn2, Ccni, Cd44, Cggbp1, Chchd10, Ckb,
Cldn4, Cldn7, Cltc, Clu, Copa, Cox19, Cox4i1, Cox6a1, Cox6b1, Cox7a2, Cox7a2l, Coxfa4, Crip2, Csrp1, Cst3, Cstb, Ctnna1, Ctnnb1, Ctsb, Ctsd, Ctsl, Cyb5r3, Cystm1, Dbi, Dctn3,
Ddit3, Ddt, Dhx40, Dap3, Dnpep, Dstn, Dusp1, Dusp14, Dusp2, Dynlt1a, E430024C06RIK, Ecm1, Edem3, Eef2, Egr1, Ero1a, Etfa, Fam91a1, Flnc, Fos, Frmd6, Fth1, Ftl1, Gabarapl2, Gatd3a,
Gdi1, Gm10221, Gm5526, Grn, Grpel1, Gsn, Gsta4, Gsto1, Gstp1, H1f0, H1f2, H2-D1, H2-K1, H3f3b, Hadh, Hadha, Hadhb, Hcfc1r1, Hexb, Higd2a, Hpcal1, Hsp90aa1, Hspb1, Ier3, Ifi30,
Ifrd1, Il24, Ilk, Iqgap1, Junb, Krt18, Krt19, Krt20, Krt8, Lamp1, Laptm4a, Lcmt1, Lgals1, Litaf, LOC100503721, Lpcat3, Malat1, Map1lc3b, MARC2, Marchf6, Mcrip1, Mcts2, Mdh2, Med10, Micu1,
Mien1, Mindy3, Mknk2, Mlf2, Mmp10, Mpc1, Mt1, Mt2, Myl12b, Myl6, Myo1d, Naxe, Ndrg1, Ndrg4, Ndufa1, Ndufa7, Ndufb9, Ndufv1, Ndufv3, Neat1, Nop10, Nos3, Nptn, Nqo1, Nr4a1,
Oaz1, Oaz1-ps, Ociad1, Pacsin2, Pdcl3, Pfdn6, Pfkm, Pitpna, Pkm, Plat, Pld3, Plk2, Polr2b, Polr2l, Prdx1, Prdx5, Prr13, Psmb4, Psmd2, Psmd4, Psmd8, Pxn, Ramp3, Rars1, Rell1,
Rfk, Rhob, Rpl31-ps17, Rplp0, Rplp2, Rps10, Rps12, Rps15a, Rps16-ps2, Rps24, Rrp1, Rsu1, Rtn4, S100a11, Sap18b, Saraf, Sat1, Serpine1, Spp1, Sgta, Skp1, Slc25a11, Slc25a3, Slc25a39, Slc30a4,
Snap47, Snrpd2, Sptan1, Sqstm1, Srebf1, Srp14, Stub1, Supt5, Syap1, Taf13, Taldo1, Timp1, Tmbim4, Tmem230, Tmem41a, Tmsb4x, Tpst2, Tpt1, Trappc10, Ttll1, Tuba1a, Txnip, Uap1l1, Ubb-ps, Uchl1,
Uqcrh, Vcl, Vdac2, Vkorc1, Vmp1, Vti1b, Zfand6

Down-regulated or lower (343):
Morf4l2, Hspa5, Ctbp1, Hmgb1, Cdc34, Lxn, Npepps, Mybbp1a, Hnrnph1, Ly6a, Sltm, Actb, Lsm3, Ndufs3, Mcm6, Fdps, Rps11, Eif4a1, Cenpa, Gm2710, Nucleolin, Fgfbp1, Rps29, Psmc3, Cse1l,
Ppp2r1a, Adamts5, Adamts1, Mid1ip1, Gpx1, Ugdh, Rps3a1, BC094435, Ephx1, Pbk, Alyref2, Emg1, LOC100503055, Anxa3, Slc38a2, Gdf15, Pcbd1, Eif5a, Mcm7, Rrm2, Rps23, Ube2c, Hnrnpa2b1, Ptpmt1, Ppa1, Snrpd1,
Flna, Spns2, Anapc5, Arpc5, Ap2m1, Hspd1, Rbbp7, Kcnk1, Ywhah, Irs1, Gm10709, Ccna2, Eif1, Nap1l1, Mal, Tipin, Tuba1b, Ebp, Capg, Acsl5, Rdh11, Set, Rrm1, G6pdx, Ran,
Rpl23a, Ccng1, Esd, Prdx6, Bax, Gng5, Gar1, Rpl27a, Gm10268, GM3601, Ranbp1, Ube2g1, Hmga1b, Psma4, Pfn1, Eno1b, Phgdh, Rplp1, Gnl3, Ptbp1, Atp1b3, Itgb2, Lasp1, Tceal9, Ppbp,
Eif4g2, Mad2l1, Mbnl1, Rpl17-ps9, Cdk1, Ahcy, Gm16374, Myof, Csde1, Capn2, Gm10335, Cct6a, Ccnd1, GM19420, Impdh2, Akt1, Hsp90ab1, Gm12191, Zzz3, Cdh16, Hmgb2, Aimp2, Rbx1, Lad1, Emp1,
Eif2s2, Eif3c, Tpm1, Gm8203, Cers2, Capns1, Top2a, Tk1, GM20253, Nudcd2, Banf1, Pgd, S100a4, Pcbp1, Gm5643, Me1, Hint1, Gm12508, Nono, Srm, Gm13430, Plp2, Nedd4, Ywhaz, Nucks1,
Lsm4, Pdia3, Erh, Plk1, Rbms1, Uqcrb, Ppp2ca, Nop56, Elovl6, Nme1, Sumo3, Acat3, Trim59, Mcm4, Cct3, Stt3b, Gm8225, Tnfrsf12a, S100a16, Psmc2, Aurka, Tubb5, Arl6ip4, Vcp, Lbr,
Snx9, Aprt, Pcna, Gclc, Htra1, Sema3c, Hmga2, Nckap1, Hprt1, Fst, Vamp8, Snrpe, Rpl13a, Trip6, Gsta1, Ampd2, Ddx3x, Hnrnpa3, Anln, Srsf2, Hnrnpu, Pwp2, Ly6c1, Chmp6, Macroh2a1,
Psmd14, Nup107, Tcp1, Ddx39a, Mrpl12, Timm23, Fads2, Dnajc5, Rassf7, Kpna2, Ube2d3, Trim28, Tacc2, Hmgb3, Rpl41, Rpl39, Cav2, Slc25a5, H2az1, Nhp2, Ndufb8, Hk2, Prmt1, Rps8, Ldha,
Fabp5, D17H6S56E-5, Manf, Sumo2, Ssrp1, Plxnb2, Snrpb, Bicc1, Ybx3, Mrpl27, Ppp1r14b, Rps27l, Eif5, Nme2, Abcc3, Srsf6, Msln, Anxa1, Selenot, Eif3d, Ptma, Phlda3, Tra2b, Pcolce, Serpinb9,
H2ac23, Cks1b, Fau, Agpat3, Hmgn1, Ddx1, Cdc20, Gm11847, Srsf5, Nutf2, Dek, Hnrnpk, Clic1, Gclm, Krt7, Cnn2, Ufc1, Cnbp, Cbfb, Cks2, Pdcd6, Hax1, Hnrnpab, Gm8096, Srsf1,
Ppia, Fbl, Timm8a1, Acat2, Timp2, Smtn, Polr2m, Arpc2, Naca, Tubb6, Tpm4, Hmgn2-ps1, Rps6-ps4, Dbf4, C1qbp, Zmat3, Actg1, Plpp2, Cdk4, Ywhae, Arfgef1, Ccnb2, Nupr1, Anp32b, Rpl14-ps1,
Npm1, Birc5, Ei24, Ca2, Erdr1x, Yeats4, Phb2, Peg3, Eif4a3, Arhgdia, Fus, Dhx15, Prom1, Psma3, Cd81, Rpl35, Mki67, Cdk2ap1, Timm13, Hdgf, Fhl2, Gsr, Dtd1, Cldn3, Prpf8,
Rpn1, Sprr1a, Ptges3, Mif, LOC100504949, Fasn, Rbm3, Ccdc198, Cdh2, Ajuba, Rap1b, Alyref, Stmn1, Ccnd2, Txn1, Bok, Gars1

Set: SODIUM BUTYRATE 5222465 mouse GSE4410 sample 3584
Study: GSE4410
